helveticoside-2192
Homo sapiens, Harmonizome dataset CMAP Signatures of Differentially Expressed Genes for Small Molecules

Set type: small molecule perturbation
Association: gene-small molecule associations by differential expression of gene following small molecule perturbation
Measurement: gene expression by microarray

Increased expression (100):
- AREG (amphiregulin)
- ARID5B (AT-rich interaction domain 5B)
- BIRC3 (baculoviral IAP repeat containing 3)
- BPNT2 (3'(2'), 5'-bisphosphate nucleotidase 2)
- BTG2 (BTG anti-proliferation factor 2)
- C21orf91 (chromosome 21 open reading frame 91)
- C3AR1 (complement C3a receptor 1)
- CCL20 (C-C motif chemokine ligand 20)
- CCL4 (C-C motif chemokine ligand 4)
- CD83 (CD83 molecule)
- CFLAR (CASP8 and FADD like apoptosis regulator)
- CLEC4A (C-type lectin domain family 4 member A)
- CNOT4 (CCR4-NOT transcription complex subunit 4)
- CREM (cAMP responsive element modulator)
- CRK (CRK proto-oncogene, adaptor protein)
- CXCL2 (C-X-C motif chemokine ligand 2)
- CXCL3 (C-X-C motif chemokine ligand 3)
- CYP2A6 (cytochrome P450 family 2 subfamily A member 6)
- DDX3X (DEAD-box helicase 3 X-linked)
- EED (embryonic ectoderm development)
- EGR1 (early growth response 1)
- EGR3 (early growth response 3)
- ENPP2 (ectonucleotide pyrophosphatase/phosphodiesterase 2)
- ETNK1 (ethanolamine kinase 1)
- FCAR (Fc alpha receptor)
- FOS (Fos proto-oncogene, AP-1 transcription factor subunit)
- FOSB (FosB proto-oncogene, AP-1 transcription factor subunit)
- FOSL2 (FOS like 2, AP-1 transcription factor subunit)
- G0S2 (G0/G1 switch 2)
- GABPB1 (GA binding protein transcription factor subunit beta 1)
- GEM (GTP binding protein overexpressed in skeletal muscle)
- GOLT1B (golgi transport 1B)
- GRIN1 (glutamate ionotropic receptor NMDA type subunit 1)
- HBEGF (heparin binding EGF like growth factor)
- HGF (hepatocyte growth factor)
- HLA-F (major histocompatibility complex, class I, F)
- HNRNPD (heterogeneous nuclear ribonucleoprotein D)
- ID3 (inhibitor of DNA binding 3)
- IER3 (immediate early response 3)
- IL1A (interleukin 1 alpha)
- IL1B (interleukin 1 beta)
- IL1RN (interleukin 1 receptor antagonist)
- IL24 (interleukin 24)
- IL6ST (interleukin 6 cytokine family signal transducer)
- ITGA8 (integrin subunit alpha 8)
- KDM6B (lysine demethylase 6B)
- KLHL24 (kelch like family member 24)
- KRT10 (keratin 10)
- LAX1 (lymphocyte transmembrane adaptor 1)
- LDLR (low density lipoprotein receptor)
- LIF (LIF interleukin 6 family cytokine)
- LINS1 (lines homolog 1)
- LONRF3 (LON peptidase N-terminal domain and ring finger 3)
- MARCKS (myristoylated alanine rich protein kinase C substrate)
- MSR1 (macrophage scavenger receptor 1)
- NAB1 (NGFI-A binding protein 1)
- NAB2 (NGFI-A binding protein 2)
- NFKB2 (nuclear factor kappa B subunit 2)
- NFKBIA (NFKB inhibitor alpha)
- NFKBIB (NFKB inhibitor beta)
- NFYA (nuclear transcription factor Y subunit alpha)
- NR4A2 (nuclear receptor subfamily 4 group A member 2)
- NR4A3 (nuclear receptor subfamily 4 group A member 3)
- NUP188 (nucleoporin 188)
- NUP58 (nucleoporin 58)
- PDE4B (phosphodiesterase 4B)
- PHLDA1 (pleckstrin homology like domain family A member 1)
- PLCB4 (phospholipase C beta 4)
- PMAIP1 (phorbol-12-myristate-13-acetate-induced protein 1)
- PPM1E (protein phosphatase, Mg2+/Mn2+ dependent 1E)
- PPP1R15A (protein phosphatase 1 regulatory subunit 15A)
- PRDM10 (PR/SET domain 10)
- PTGS2 (prostaglandin-endoperoxide synthase 2)
- PTX3 (pentraxin 3)
- RBM15 (RNA binding motif protein 15)
- REL (REL proto-oncogene, NF-kB subunit)
- RELB (RELB proto-oncogene, NF-kB subunit)
- SAT1 (spermidine/spermine N1-acetyltransferase 1)
- SEMA3A (semaphorin 3A)
- SGK1 (serum/glucocorticoid regulated kinase 1)
- SLC35F5 (solute carrier family 35 member F5)
- SLC6A6 (solute carrier family 6 member 6)
- SLN (sarcolipin)
- SMC4 (structural maintenance of chromosomes 4)
- SMG5 (SMG5 nonsense mediated mRNA decay factor)
- SPRR2B (small proline rich protein 2B)
- SPRY4 (sprouty RTK signaling antagonist 4)
- STK17B (serine/threonine kinase 17b)
- THBS1 (thrombospondin 1)
- TNFAIP3 (TNF alpha induced protein 3)
- TNFAIP6 (TNF alpha induced protein 6)
- TNFRSF10B (TNF receptor superfamily member 10b)
- TUBB3 (tubulin beta 3 class III)
- TXNIP (thioredoxin interacting protein)
- VCPIP1 (valosin containing protein interacting protein 1)
- ZBTB11 (zinc finger and BTB domain containing 11)
- ZFAND6 (zinc finger AN1-type containing 6)
- ZNF143 (zinc finger protein 143)
- ZNF335 (zinc finger protein 335)
- ZNF609 (zinc finger protein 609)

Decreased expression (99):
RDH14, SLC35E3, SAMD9, COL15A1, EIF2B3, CBFA2T3, XPC, NOD1, ZNF395, CEL, MNS1, ZNF250, DPY19L2P2, ZNF248, CX3CR1, NUDT6, TMEM186, CBY1, PSMG1, ZNF32, JRKL, GEMIN6, ZNF623, BBS10, PALB2,
MKKS, TMEM177, TGM5, PEX1, MOCS2, PIK3C2B, PRDM13, RPP40, MYC, PAGR1, KRCC1, CASP6, GEMIN4, LINC00339, ZNF552, ZNF33B, C17orf75, ZW10, PEX11B, KAT2A, DHRS1, DHRS7B, PAAF1, KBTBD11, ARMC7,
RFXAP, SYNJ2BP, ADAT1, SLC8B1, MANSC1, GPRC5C, RHOBTB1, PRIM1, MMACHC, TSPOAP1, QTRT1, BATF, SOBP, MCM3AP-AS1, ERN2, OXSM, FANCF, RPUSD2, PEX12, VIPAS39, PRR3, DET1, LXN, DNAJC1, MUTYH,
RIOX2, ZNF37BP, ZNF529, CBR1, FPGT, ASB13, ZBED8, LRRC8D, TSEN2, ZNF7, WDR3, FHL3, CSK, MAT2A, STARD7, RSAD1, PTCD2, ZNF23, ADM, ZNF302, BAHCC1, NLRX1, POLR1E, EEF2KMT
